Set: CPC010 A549 6H-BRD-A18725729-10.0
Species: Homo sapiens
Database: Enrichr library LINCS L1000 Chem Pert
Set type: genes differentially expressed after treatment with a drug or compound
Resource: https://clue.io/

Up-regulated or higher (109):
- ADH5 (alcohol dehydrogenase 5 (class III), chi polypeptide)
- CCKAR (cholecystokinin A receptor)
- LOC145678
- CLTA (clathrin light chain A)
- ASAP3 (ArfGAP with SH3 domain, ankyrin repeat and PH domain 3)
- COL4A3 (collagen type IV alpha 3 chain)
- SOS2 (SOS Ras/Rho guanine nucleotide exchange factor 2)
- DR1 (down-regulator of transcription 1)
- MRM1 (mitochondrial rRNA methyltransferase 1)
- DDX31 (DEAD-box helicase 31)
- PTPRC (protein tyrosine phosphatase receptor type C)
- NPHS2 (NPHS2 stomatin family member, podocin)
- POLB (DNA polymerase beta)
- ABCA4 (ATP binding cassette subfamily A member 4)
- ZFAND5 (zinc finger AN1-type containing 5)
- AAMDC (adipogenesis associated Mth938 domain containing)
- NTRK2 (neurotrophic receptor tyrosine kinase 2)
- RFC5 (replication factor C subunit 5)
- HUNK (hormonally up-regulated Neu-associated kinase)
- HMOX1 (heme oxygenase 1)
- OLFML2B (olfactomedin like 2B)
- CPD (carboxypeptidase D)
- MAP3K7 (mitogen-activated protein kinase kinase kinase 7)
- TANK (TRAF family member associated NFKB activator)
- IL27RA (interleukin 27 receptor subunit alpha)
- HUS1 (HUS1 checkpoint clamp component)
- ASB8 (ankyrin repeat and SOCS box containing 8)
- PNLIPRP2 (pancreatic lipase related protein 2 (gene/pseudogene))
- ACKR4 (atypical chemokine receptor 4)
- PRKAG2 (protein kinase AMP-activated non-catalytic subunit gamma 2)
- RENBP (renin binding protein)
- HADH (hydroxyacyl-CoA dehydrogenase)
- CYP2W1 (cytochrome P450 family 2 subfamily W member 1)
- KIFC3 (kinesin family member C3)
- JAK1 (Janus kinase 1)
- CCNC (cyclin C)
- PARD3 (par-3 family cell polarity regulator)
- NFATC4 (nuclear factor of activated T cells 4)
- UTP14A (UTP14A small subunit processome component)
- NPRL3 (NPR3 like, GATOR1 complex subunit)
- FBXO9 (F-box protein 9)
- ICA1 (islet cell autoantigen 1)
- FZD3 (frizzled class receptor 3)
- NCR3 (natural cytotoxicity triggering receptor 3)
- CHML (CHM like Rab escort protein)
- GPC1 (glypican 1)
- ITGA4 (integrin subunit alpha 4)
- WFDC8 (WAP four-disulfide core domain 8)
- BLTP2 (bridge-like lipid transfer protein family member 2)
- HEY1 (hes related family bHLH transcription factor with YRPW motif 1)
- AMOT (angiomotin)
- TRIM13 (tripartite motif containing 13)
- DLEC1 (DLEC1 cilia and flagella associated protein)
- PSMB5 (proteasome 20S subunit beta 5)
- KIAA0753 (KIAA0753)
- TLCD3A (TLC domain containing 3A)
- PLPBP (pyridoxal phosphate binding protein)
- ZSCAN18 (zinc finger and SCAN domain containing 18)
- ABR (ABR activator of RhoGEF and GTPase)
- PRKX (protein kinase cAMP-dependent X-linked catalytic subunit)
- CD44 (CD44 molecule (IN blood group))
- APOBEC3G (apolipoprotein B mRNA editing enzyme catalytic subunit 3G)
- PTK2B (protein tyrosine kinase 2 beta)
- BTBD2 (BTB domain containing 2)
- NBR1 (NBR1 autophagy cargo receptor)
- NR0B1 (nuclear receptor subfamily 0 group B member 1)
- MTF1 (metal regulatory transcription factor 1)
- VEGFA (vascular endothelial growth factor A)
- EDRF1 (erythroid differentiation regulatory factor 1)
- NPHS1 (NPHS1 adhesion molecule, nephrin)
- ARL6IP1 (ARL6 interacting reticulophagy regulator 1)
- ITGA2B (integrin subunit alpha 2b)
- PPP6R1 (protein phosphatase 6 regulatory subunit 1)
- DICER1 (dicer 1, ribonuclease III)
- ACAA2 (acetyl-CoA acyltransferase 2)
- ATP2B2 (ATPase plasma membrane Ca2+ transporting 2)
- BIRC2 (baculoviral IAP repeat containing 2)
- MEIS3P1 (Meis homeobox 3 pseudogene 1)
- ATXN10 (ataxin 10)
- MMP1 (matrix metallopeptidase 1)
- TRAPPC3 (trafficking protein particle complex subunit 3)
- FBXL12 (F-box and leucine rich repeat protein 12)
- GTF2H3 (general transcription factor IIH subunit 3)
- MAP2K2 (mitogen-activated protein kinase kinase 2)
- CLDN7 (claudin 7)
- GMFB (glia maturation factor beta)
- REG1CP (regenerating family member 1 gamma, pseudogene)
- PPCDC (phosphopantothenoylcysteine decarboxylase)
- CDC14A (cell division cycle 14A)
- BDH2 (3-hydroxybutyrate dehydrogenase 2)
- PAX4 (paired box 4)
- ITSN1 (intersectin 1)
- NOS3 (nitric oxide synthase 3)
- IGHM (immunoglobulin heavy constant mu)
- LAMB3 (laminin subunit beta 3)
- BTF3P11 (basic transcription factor 3 pseudogene 11)
- NR0B2 (nuclear receptor subfamily 0 group B member 2)
- PLCE1 (phospholipase C epsilon 1)
- MTMR7 (myotubularin related protein 7)
- ITPR1 (inositol 1,4,5-trisphosphate receptor type 1)
- MELK (maternal embryonic leucine zipper kinase)
- ADCY2 (adenylate cyclase 2)
- CEP76 (centrosomal protein 76)
- NSMAF (neutral sphingomyelinase activation associated factor)
- CTRB2 (chymotrypsinogen B2)
- TLR5 (toll like receptor 5)
- CCT2 (chaperonin containing TCP1 subunit 2)
- SPOCK1 (SPARC (osteonectin), cwcv and kazal like domains proteoglycan 1)
- SORBS3 (sorbin and SH3 domain containing 3)

Down-regulated or lower (115):
- AADAC (arylacetamide deacetylase)
- ACSL1 (acyl-CoA synthetase long chain family member 1)
- ACYP2 (acylphosphatase 2)
- ADCY2 (adenylate cyclase 2)
- ADGRB3 (adhesion G protein-coupled receptor B3)
- ADH7 (alcohol dehydrogenase 7 (class IV), mu or sigma polypeptide)
- ADM (adrenomedullin)
- AFM (afamin)
- AICDA (activation induced cytidine deaminase)
- AKT3 (AKT serine/threonine kinase 3)
- ALDH3B1 (aldehyde dehydrogenase 3 family member B1)
- AOAH (acyloxyacyl hydrolase)
- AOX1 (aldehyde oxidase 1)
- ARHGAP25 (Rho GTPase activating protein 25)
- ARHGAP32 (Rho GTPase activating protein 32)
- ARHGAP33 (Rho GTPase activating protein 33)
- ASPN (asporin)
- ATF4 (activating transcription factor 4)
- ATP2A3 (ATPase sarcoplasmic/endoplasmic reticulum Ca2+ transporting 3)
- ATP9A (ATPase phospholipid transporting 9A)
- ATXN7L1 (ataxin 7 like 1)
- B4GALT1 (beta-1,4-galactosyltransferase 1)
- BAHD1 (bromo adjacent homology domain containing 1)
- BEND5 (BEN domain containing 5)
- BIN1 (bridging integrator 1)
- BIRC7 (baculoviral IAP repeat containing 7)
- BLNK (B cell linker)
- BLOC1S1 (biogenesis of lysosomal organelles complex 1 subunit 1)
- BRD4 (bromodomain containing 4)
- C11orf71 (chromosome 11 open reading frame 71)
- C6orf62 (chromosome 6 open reading frame 62)
- C8orf44 (chromosome 8 putative open reading frame 44)
- CALM1 (calmodulin 1)
- CASKIN2 (CASK interacting protein 2)
- CASP6 (caspase 6)
- CCDC59 (coiled-coil domain containing 59)
- CCN2 (cellular communication network factor 2)
- CCNT2 (cyclin T2)
- CD8B (CD8 subunit beta)
- CDC6 (cell division cycle 6)
- CDK1 (cyclin dependent kinase 1)
- CDKN1C (cyclin dependent kinase inhibitor 1C)
- CEP135 (centrosomal protein 135)
- CETN2 (centrin 2)
- CFAP68 (cilia and flagella associated protein 68)
- CLEC7A (C-type lectin domain containing 7A)
- CPNE6 (copine 6)
- CRADD (CARD and death domain containing adaptor protein)
- CSNK1G1 (casein kinase 1 gamma 1)
- CUL4B (cullin 4B)
- CYP2A7 (cytochrome P450 family 2 subfamily A member 7)
- DAG1 (dystroglycan 1)
- DCAF7 (DDB1 and CUL4 associated factor 7)
- DDR1 (discoidin domain receptor tyrosine kinase 1)
- DEPDC5 (DEP domain containing 5, GATOR1 subcomplex subunit)
- DGCR6L (DiGeorge syndrome critical region gene 6 like)
- DLK2 (delta like non-canonical Notch ligand 2)
- DST (dystonin)
- DUSP7 (dual specificity phosphatase 7)
- DYNLL1 (dynein light chain LC8-type 1)
- EED (embryonic ectoderm development)
- EHBP1 (EH domain binding protein 1)
- EIF5A (eukaryotic translation initiation factor 5A)
- EXOC7 (exocyst complex component 7)
- FEV (FEV transcription factor, ETS family member)
- FMO2 (flavin containing dimethylaniline monoxygenase 2)
- GABRA4 (gamma-aminobutyric acid type A receptor subunit alpha4)
- GFPT1 (glutamine--fructose-6-phosphate transaminase 1)
- GNAS (GNAS complex locus)
- GPRASP3 (G protein-coupled receptor associated sorting protein family member 3)
- GRM1 (glutamate metabotropic receptor 1)
- GTF2E2 (general transcription factor IIE subunit 2)
- GYG2 (glycogenin 2)
- GZMH (granzyme H)
- H2AC11 (H2A clustered histone 11)
- HBB (hemoglobin subunit beta)
- HESX1 (HESX homeobox 1)
- HLA-DPA1 (major histocompatibility complex, class II, DP alpha 1)
- HNRNPH2 (heterogeneous nuclear ribonucleoprotein H2)
- HYOU1 (hypoxia up-regulated 1)
- INPP1 (inositol polyphosphate-1-phosphatase)
- IPO13 (importin 13)
- KCTD5 (potassium channel tetramerization domain containing 5)
- KNG1 (kininogen 1)
- LPGAT1 (lysophosphatidylglycerol acyltransferase 1)
- LRRC15 (leucine rich repeat containing 15)
- MAP4K4 (mitogen-activated protein kinase kinase kinase kinase 4)
- NR1I2 (nuclear receptor subfamily 1 group I member 2)
- NTRK3 (neurotrophic receptor tyrosine kinase 3)
- PIK3R4 (phosphoinositide-3-kinase regulatory subunit 4)
- PLEKHH3 (pleckstrin homology, MyTH4 and FERM domain containing H3)
- POLR1HASP (POLR1H antisense, pseudogene)
- PPAT (phosphoribosyl pyrophosphate amidotransferase)
- PRCP (prolylcarboxypeptidase)
- PWP1 (PWP1 homolog, endonuclein)
- RACK1 (receptor for activated C kinase 1)
- RXYLT1 (ribitol xylosyltransferase 1)
- SYPL1 (synaptophysin like 1)
- TGFBR2 (transforming growth factor beta receptor 2)
- TMCO1 (transmembrane and coiled-coil domains 1)
- TMEM97 (transmembrane protein 97)
- TP53BP1 (tumor protein p53 binding protein 1)
- XBP1 (X-box binding protein 1)
- ZNF821 (zinc finger protein 821)
- ZNF839 (zinc finger protein 839)
- ZNF84 (zinc finger protein 84)
- ZNF93 (zinc finger protein 93)
- ZNHIT1 (zinc finger HIT-type containing 1)
- ZNRF4 (zinc and ring finger 4)
- ZP2 (zona pellucida glycoprotein 2)
- ZPBP (zona pellucida binding protein)
- ZRSR2 (zinc finger CCCH-type, RNA binding motif and serine/arginine rich 2)
- ZSCAN12 (zinc finger and SCAN domain containing 12)
- ZSCAN16 (zinc finger and SCAN domain containing 16)
- ZZEF1 (zinc finger ZZ-type and EF-hand domain containing 1)
